Signature: BOMBESIN
Species: Mus musculus
Database: PTMsigDB
Category: sites that change under a treatment, curated by PhosphoSitePlus

Proteins with sites that go up (6):
- Marcks (myristoylated alanine rich protein kinase C substrate): S152 up; S156 up; PMID 14963034, 19289471
- Mapk3 (mitogen-activated protein kinase 3): T203 up; Y205 up; PMID 14963034, 19289471
- Prkd1 (protein kinase D1): S916 up; S744 up; S748 up; PMID 14963034, 11514571, 19289471
- Ptk2 (PTK2 protein tyrosine kinase 2): Y397 up; PMID 15845548, 11279163; Y615 up; S948 up; PMID 11279163, 14963034, 12692126, 15845548, 19289471
- Mapk1 (mitogen-activated protein kinase 1): T183 up; Y185 up; PMID 14963034, 19289471
- Rps6ka1 (ribosomal protein S6 kinase A1): T562 up; PMID 14963034, 19289471
